# CTCF

Organism: Homo sapiens
Source: Harmonizome dataset CM4AI KOLF21J CRISPRi Gene Perturbation Atlas
Set type: gene perturbation
Association: gene-gene perturbation associations by differential expression of gene A following perturbation of gene B
Measurement: gene expression by RNA-seq

CCCTC-binding factor (zinc finger protein). This gene is a member of the BORIS + CTCF gene family and encodes a transcriptional regulator protein with 11 highly conserved zinc finger (ZF) domains. This nuclear protein is able to use different combinations of the ZF domains to bind different DNA target sequences and proteins. Depending upon the context of the site, the protein can bind a histone acetyltransferase (HAT)-containing complex and function as a transcriptional activator or bind a histone deacetylase (HDAC)-containing complex and function as a transcriptional repressor. If the protein is bound to a transcriptional insulator element, it can block communication between enhancers and upstream promoters, thereby regulating imprinted expression. Mutations in this gene have been associated with invasive breast cancers, prostate cancers, and Wilms' tumors. Alternatively spliced transcript variants encoding different isoforms have been found for this gene. [provided by RefSeq, Jul 2010] (NCBI Entrez Gene Database, 10664)

Increased expression (252):
ELAVL4, SLC46A3, BSND, ASPDH, NANOS3, ATXN2L, NXPH3, ADRB2, TNNI1, MILR1, HORMAD1, HORMAD2, SERPINA11, ADGRE1, BNIPL, FAM153A, MS4A6E, HNF4A, LYRM4, CD5, SOX1, PDE6C, CHADL, SLC6A4, FGD2,
FAM167B, OSGIN1, RASSF10, PDZD9, TMEM217, OCSTAMP, NT5E, MPL, LGALS9, GALR2, OR4D9, KISS1R, HMX3, LOC105378220, SLC22A9, C9orf152, HCST, CACNG1, SKOR2, KCNJ4, PDE7B, TYRP1, CEP295NL, NEU4, TNFSF18,
PTGFR, TPSD1, BAAT, F7, ALDH8A1, LOC107986837, TMOD4, OTOF, MCHR1, ROPN1L, ROPN1B, ALX3, ACER1, CSGALNACT1, TMPRSS5, TMPRSS3, IQCF1, H1-6, MYOCOS, CBLIF, SPATA31H1, IRF2-DT, LOC124903233, GLYATL1B, UBE2L5,
CFAP107, H2BW1, CFAP141, RNF227, CCDC187, C1QTNF12, PIRT, XKR3, ARL14EPL, GOLGA6L4, THPO, DSG1, IRF5, CLDN5, CCDC13, TUBA3E, PCDHB10, IFIT2, CD300LG, IZUMO4, OR51B5, MEOX1, MIP, SLC22A1, PRDM7,
CFAP52, WNT9B, PABPC1L2B, TARM1, BLNK, ALG10B, CACNG2, FOXI2, EXOC3L4, RLBP1, CMTM2, UGT2B15, INHA, CALHM3, NPHS2, TAF7L, PAGE4, CBX8, TTC9B, MUC19, ANKS4B, PRDM9, SMIM23, FAM222A, HUS1B,
KRT17, NGB, GP1BB, PCDHGB5, PCDHGB1, ARHGAP20, CT55, SLC14A1, EDN3, TESPA1, FBXO40, FBXO47, LYZ, TMEM31, INCA1, HIGD2B, PGR, HSD11B1, CD27, GCGR, CFAP126, CCDC70, SMPD1, B4GALNT1, DMRT1,
KRTAP5-11, KLK6, PTPN22, SLCO2B1, PHOX2A, SPEF2, ABCB1, IL9R, ITGB7, CPA1, ZC3H12D, GOLGA8J, CD86, PRG2, RDH16, PLGLB2, TMEM86B, CACNG3, LST1, PPP1R3G, SLC6A20, CLCNKA, TRPM1, GPBAR1, APOL1,
LRRC31, KCNH3, LAMP5, CD8A, C5AR2, PSMA8, ABCA10, TOPAZ1, TCF21, SPRN, PSD2, CYSRT1, BTBD19, EMCN, MAGEA12, RHOV, MC5R, CYP2B6, FNTA, BLOC1S5, ZNF335, MOCS1, DSCAML1, LTC4S, SMAD9,
RAI1, SRPK2, GABRR3, ZSCAN10, ZNF223, BCL2L10, CEP164, AOAH, SMTNL1, ZNF883, DCUN1D2, FHL3, SERINC5, TXNRD2, PPIL1, CLOCK, TSPAN17, CDNF, ADH4, NF2, ADAM17, SH3BP2, TADA1, CES3, GDF11,
TRPV2, FAM228B, OGA, SMDT1, SREK1, BCO1, CERCAM, IVD, ECT2L, DUSP14, MRPS18B, PARL, CSRP2, MAPK8, ZNF473, GNAQ, SLIT3, RNH1, B3GALT1, IGSF9B, MAVS, CDKL5, ZFP69B, SEMA6B, EIF4EBP2,
MTOR, MYLIP

Decreased expression (121):
- PPP1R3C (protein phosphatase 1 regulatory subunit 3C)
- ADH6 (alcohol dehydrogenase 6 (class V))
- MMP26 (matrix metallopeptidase 26)
- GABRB1 (gamma-aminobutyric acid type A receptor subunit beta1)
- NLRP10 (NLR family pyrin domain containing 10)
- AMIGO1 (adhesion molecule with Ig like domain 1)
- CA1 (carbonic anhydrase 1)
- NPR1 (natriuretic peptide receptor 1)
- BTN3A3 (butyrophilin subfamily 3 member A3)
- TAS2R31 (taste 2 receptor member 31)
- HMX2 (H6 family homeobox 2)
- SMKR1 (small lysine rich protein 1)
- PCDHGB2 (protocadherin gamma subfamily B, 2)
- A1CF (APOBEC1 complementation factor)
- SLC28A1 (solute carrier family 28 member 1)
- KCNH1 (potassium voltage-gated channel subfamily H member 1)
- BCAS1 (brain enriched myelin associated protein 1)
- SOX30 (SRY-box transcription factor 30)
- CD37 (CD37 molecule)
- POLR1B (RNA polymerase I subunit B)
- PLA2G4A (phospholipase A2 group IVA)
- FOXP2 (forkhead box P2)
- GDA (guanine deaminase)
- EIF4E1B (eukaryotic translation initiation factor 4E family member 1B)
- PLAC8 (placenta associated 8)
- UBXN10 (UBX domain protein 10)
- SEPTIN12 (septin 12)
- PNMA8C (PNMA family member 8C)
- LRRC8C-DT (LRRC8C divergent transcript)
- KCNA7 (potassium voltage-gated channel subfamily A member 7)
- ADCY4 (adenylate cyclase 4)
- WNT4 (Wnt family member 4)
- BHLHA15 (basic helix-loop-helix family member a15)
- ODAD4 (outer dynein arm docking complex subunit 4)
- C2orf72 (chromosome 2 open reading frame 72)
- RAB36 (RAB36, member RAS oncogene family)
- ITGA11 (integrin subunit alpha 11)
- LRP2 (LDL receptor related protein 2)
- IMPG2 (interphotoreceptor matrix proteoglycan 2)
- KLK5 (kallikrein related peptidase 5)
- FIMP1 (fertilization-influencing membrane protein 1)
- S100B (S100 calcium binding protein B)
- ZNF121 (zinc finger protein 121)
- MYT1 (myelin transcription factor 1)
- MFSD2B (MFSD2 lysolipid transporter B, sphingolipid)
- ZFTRAF1 (zinc finger TRAF-type and ring finger containing 1)
- EPDR1 (ependymin related 1)
- PPARG (peroxisome proliferator activated receptor gamma)
- CERS1 (ceramide synthase 1)
- NMT1 (N-myristoyltransferase 1)
- LRCH2 (leucine rich repeats and calponin homology domain containing 2)
- TRIM39 (tripartite motif containing 39)
- ARMC6 (armadillo repeat containing 6)
- USP36 (ubiquitin specific peptidase 36)
- NUP37 (nucleoporin 37)
- TSC22D1 (TSC22 domain family member 1)
- COPS7B (COP9 signalosome subunit 7B)
- ITFG2 (integrin alpha FG-GAP repeat containing 2)
- PRDX6 (peroxiredoxin 6)
- RARB (retinoic acid receptor beta)
- MEI4 (meiotic double-stranded break formation protein 4)
- LCA5L (lebercilin LCA5 like)
- ZNF397 (zinc finger protein 397)
- DBI (diazepam binding inhibitor, acyl-CoA binding protein)
- OPLAH (5-oxoprolinase, ATP-hydrolysing)
- C2CD4C (C2 calcium dependent domain containing 4C)
- PCDHGA6 (protocadherin gamma subfamily A, 6)
- NDUFA9 (NADH:ubiquinone oxidoreductase subunit A9)
- RNASEK (ribonuclease K)
- TSHR (thyroid stimulating hormone receptor)
- TMEM187 (transmembrane protein 187)
- MYLK3 (myosin light chain kinase 3)
- HAPLN1 (hyaluronan and proteoglycan link protein 1)
- ACMSD (aminocarboxymuconate semialdehyde decarboxylase)
- PIWIL4 (piwi like RNA-mediated gene silencing 4)
- RNASEL (ribonuclease L)
- MX2 (MX dynamin like GTPase 2)
- RIMOC1 (RAB7A interacting MON1-CCZ1 complex subunit 1)
- NEU3 (neuraminidase 3)
- TMEM242 (transmembrane protein 242)
- CFDP1 (chromatin remodeling protein CFDP1)
- MRE11 (MRE11 double strand break repair nuclease)
- PACSIN2 (protein kinase C and casein kinase substrate in neurons 2)
- LIPA (lipase A, lysosomal acid type)
- STAG2 (STAG2 cohesin complex component)
- C11orf98 (chromosome 11 open reading frame 98)
- MRPL10 (mitochondrial ribosomal protein L10)
- ZNF266 (zinc finger protein 266)
- PTK2B (protein tyrosine kinase 2 beta)
- NDUFA3 (NADH:ubiquinone oxidoreductase subunit A3)
- B2M (beta-2-microglobulin)
- PPP1R9A (protein phosphatase 1 regulatory subunit 9A)
- ADAR (adenosine deaminase RNA specific)
- NUS1 (NUS1 dehydrodolichyl diphosphate synthase subunit)
- PANK2 (pantothenate kinase 2)
- TMEM253 (transmembrane protein 253)
- ANAPC15 (anaphase promoting complex subunit 15)
- OTUD7B (OTU deubiquitinase 7B)
- CHAC2 (ChaC glutathione specific gamma-glutamylcyclotransferase 2)
- ESYT1 (extended synaptotagmin 1)
- LRCH1 (leucine rich repeats and calponin homology domain containing 1)
- ZNF567 (zinc finger protein 567)
- MGRN1 (mahogunin ring finger 1)
- ATAD1 (ATPase family AAA domain containing 1)
- TRIM46 (tripartite motif containing 46)
- TBC1D8 (TBC1 domain family member 8)
- ZNF823 (zinc finger protein 823)
- ADD2 (adducin 2)
- FAM111A (FAM111 trypsin like peptidase A)
- PYM1 (PYM1 exon junction complex associated factor)
- DGKQ (diacylglycerol kinase theta)
- KCNN1 (potassium calcium-activated channel subfamily N member 1)
- NME1 (NME/NM23 nucleoside diphosphate kinase 1)
- SLC25A32 (solute carrier family 25 member 32)
- KHDRBS2 (KH RNA binding domain containing, signal transduction associated 2)
- MROH8 (maestro heat like repeat family member 8)
- TANGO2 (transport and golgi organization 2 homolog)
- RFESD (Rieske Fe-S domain containing)
- EMC10 (ER membrane protein complex subunit 10)
- FAM110B (family with sequence similarity 110 member B)
- RHEBL1 (RHEB like 1)
